panobinostat
Homo sapiens, Harmonizome dataset LINCS L1000 CMAP Chemical Perturbation Consensus Signatures

Set type: small molecule perturbation
Association: gene-small molecule associations by differential expression of gene following small molecule perturbation
Measurement: gene expression by L1000 assay

Increased expression (3):
ALDOC GCDH PCMT1
